Organism: Homo sapiens
Source: Harmonizome dataset Carcinogenome Chemical Perturbation Carcinogenicity Signatures
Set type: small molecule perturbation
Association: gene-small molecule perturbation associations by differential expression of gene following small molecule perturbation
Measurement: gene expression by L1000 assay

Increased expression (7):
- IGHMBP2 (immunoglobulin mu DNA binding protein 2)
- HYOU1 (hypoxia up-regulated 1)
- UBQLN2 (ubiquilin 2)
- IKZF1 (IKAROS family zinc finger 1)
- VGLL4 (vestigial like family member 4)
- HERC6 (HECT and RLD domain containing E3 ubiquitin protein ligase family member 6)
- TBPL1 (TATA-box binding protein like 1)

Decreased expression (7):
C2CD5, DHRS7, CORO1A, PPP2R5E, ANXA2, MBNL2, STK25

Gene set: CRCGN016_MCF10A.TP53.M_24H:C03
pcb126 1.11 um perturbation at 24 h in MCF10A.TP53.M (Carcinogenome)
